FOSL1 KO MOUSE GSE43695 CREEDSID GENE 2303 UP
Mus musculus (genes given as human orthologs), ChEA3 benchmark signatures

Content: genes that go up after a single transcription factor is knocked out, knocked down or overexpressed (GEO study)

Genes (97):
A2M ADAM12 ADAMDEC1 ADGRE4P AGR3 ALOX12 ANG APOC2 APOC4 ASAH1 ASPRV1 AZGP1 B3GNT3 CCBE1 CD244 CD300E CD300LD CD300LG CHST4 CLEC4E CNGA2 CNTN1 COL4A6 CRNDE CYP26B1
DRC12 FABP7 FAS FMO3 FN1 FOS GDPD2 GLP1R GMCL2 GP9 GPC2 GPNMB GRIA1 GZMK HDAC9 HTR2A IL1R2 IL36G INHBB ITGA9 KRTAP10-4 KRTAP20-2 KRTAP5-3 KRTAP5-5 LCN8
LPAR2 MAP3K6 MEOX2 MIR150 MIR301B MYO15B MYRIP NPTX1 NXPE2 NXPE4 PLAT PLCXD3 PPBP PPP1R3E PRMT8 PTTG1 RAB6B RBP1 RPL10L RPL22 RPL26 RSPO3 S100A8 S100A9 SCTR
SERPINB10 SLC11A1 SLC25A19 SLC6A2 SMPDL3B SNORA73B SNORD118 SOX11 SPAG11B TAAR3P TBATA TCEA3 TCF21 TMEFF2 TRAV12-2 TREM1 TREML4 TUBB1 UNC5A VEGFC VWF ZBTB16
